Organism: Homo sapiens
Source: Enrichr library LINCS L1000 Chem Pert Consensus Sigs
Set type: genes differentially expressed after treatment with a drug or compound
Resource: https://maayanlab.cloud/sigcom-lincs/#/Download

Up-regulated or higher (248):
ABCB1, ACAT2, ACKR3, ACTR2, ADGRF5, ADM, AGTR1, AKAP12, AKR7A3, ALDH7A1, ANK3, AOC1, AREG, ARL6IP1, ATP5F1D, ATP8B1, AUTS2, BAX, BCAS1, BEX4, BGN, BHMT, BICC1, BMP2, BPHL,
BST2, BUB3, C2CD2, C7, CA12, CA2, CADM1, CAP1, CASP2, CCL19, CCN2, CD200, CD58, CDC20, CDC42, CDC42SE1, CDCA4, CDK1, CDKN1B, CDKN2A, CHIC2, COBLL1, COG7, COL4A3, COLEC11,
COMMD8, CRLF1, CSTA, CTNNB1, CTSW, CTSZ, CXCL12, CXCL14, CYFIP2, CYTL1, DCXR, DDX39A, DEGS1, DHFR, DHTKD1, DNAJC1, DNAJC12, DNASE1L3, DSP, DTL, DUSP11, DYNLT3, EAF2, ECHDC3, EEF1A2,
EIF1AY, EIF5A, ENOPH1, ERG, EZR, F2R, F2RL1, FABP5, FBXW12, FERMT1, FHL1, FKBP1B, FLRT3, FLT3, FRZB, G0S2, GALNT14, GBA3, GFRA1, GLYAT, GNAI1, GUCY1A1, HAPLN1, HAUS2, HBB,
HES1, HIRA, HLA-DPB1, HLA-DQA1, HMGB2, HNRNPL, HOXC10, HS3ST1, HSPA13, ID4, IFRD2, IGFBP4, IGLL1, IKZF1, ISYNA1, ITGA8, JADE3, JUND, KCNJ16, KDM5D, KHDRBS3, KRT19, L1CAM, LAMP5, LEPROTL1,
LMNB1, LUM, LYPLA1, LYZ, MCM6, MMADHC, MN1, MRPL13, MRPS2, MUC5AC, NAAA, NEBL, NME5, NPHS2, NPR3, NPY, NPY1R, NR1D2, NR2F2, NR2F6, NR4A2, NRGN, NUCKS1, NUP210, NUSAP1,
NUTF2, NVL, OPHN1, PAH, PARM1, PBX3, PCLAF, PCNA, PCSK1N, PCYOX1, PDIA3, PDZK1, PLAC8, PLAT, PLCL2, POLE2, PPBP, PPDPF, PRDX2, PRKAR2B, PRKCZ, PRPF4, PTBP3, PTPN13, PTPRN2,
PXDN, RAB3B, RAD23B, RAP1GAP2, RBM34, RBP1, RDH14, RELN, RHOBTB1, RIOK3, RNF128, RPS4Y1, RRM1, RRM2, SDC4, SET, SFXN1, SGCE, SH3YL1, SIM2, SLC12A1, SLC16A4, SLC17A3, SLC3A1, SLC44A4,
SLC4A4, SLCO2A1, SMS, SNRPB2, SNRPG, SPAG16, SPCS3, SPINK2, SPOCK2, SRC, SSBP2, SSR3, STAP2, STK39, TBL1XR1, TCF21, TFF1, TFPI, THBS1, THBS2, TIMM9, TLE4, TM9SF3, TMEM123, TMEM176B,
TMEM38B, TMEM47, TMX4, TOB1, TOP2A, TPM4, TRIM14, TSPAN1, TXNDC9, UBQLN2, UGCG, UMOD, VAMP8, VCAM1, WFDC1, ZNF264, ZNF329, ZNF611, ZNF652, ZNF665, ZNF721, ZNF91, ZSCAN18

Down-regulated or lower (242):
ABCC10, ABHD4, ACO2, ACTA1, ACTC1, ACTG2, ACTN1, ACTN2, ADGRA3, AIM2, AKR1B10, AKR1C1, AKR1C2, ALDH1A1, ALOX5, ALOX5AP, ANXA11, APOD, BAG2, BCAT1, BCHE, C1QB, C3, C3AR1, C4BPA,
CAPG, CASP10, CASQ2, CAV1, CBX1, CCDC86, CCL4, CCND2, CD14, CD44, CD55, CDA, CEACAM6, CFB, CHI3L1, CKM, CLCA1, CLU, CNN3, COL1A2, COL4A5, COL5A1, COL5A2, COLEC12, CP,
CSF1R, CSRP1, CSRP3, CX3CR1, CXCL8, CYBB, CYP4B1, DAD1, DCLK1, DEFA5, DEPP1, DES, DLK1, DLX5, DMXL2, DNAJB6, DROSHA, DYNC1I1, EGFL6, EIF5, ELOVL5, ELP1, EMP3, ENO3, ENTPD1,
EPHB2, F13A1, FABP7, FCER1G, FERMT2, FGFR4, FKBP11, FKBP4, FPR1, FXYD1, GABRE, GATA2, GCNT3, GIMAP4, GLA, GLUL, GMPR, GPATCH8, GRIA2, GSPT1, GSTA1, HDC, HMGCS1, HNMT, HPSE,
HSPB8, HSPH1, IDE, IFI30, IGF2BP3, INHBB, ISLR, ITGAM, KCNJ2, KCNN3, KCTD12, KIF14, KLHL41, KLK10, KLK11, KRT81, LAMA2, LANCL2, LAPTM4B, LCN2, LEF1, LGALS1, LGR5, LMO4, LRIG1,
LRP10, LRP4, LY96, MAFB, MAGEA12, MAGEA3, MAGEA4, MAGEA6, MBTPS1, MEF2C, MEIS1, MET, MFAP4, MKNK1, MPP1, MRPS16, MSX1, MT1M, MTUS1, MYBPC1, MYBPC2, MYH3, MYH8, MYL1, MYLK,
NCKAP1L, NCOR2, NDP, NEU1, NFATC4, NPC2, NR3C1, NRN1, NUPR1, OLFM4, OXA1L, P4HA1, PBXIP1, PEX11A, PGD, PGGHG, PI3, PLAGL2, PLEKHB1, PLK2, PMP22, PON3, POU4F1, PPFIA1, PRAME,
PSAP, PSAT1, PSMB5, RAC2, RARRES1, RBM23, RELB, RGCC, RNASE1, RTN2, RUBCNL, RYR1, S100A10, SASH1, SCGB1A1, SCGB1D2, SCGB2A1, SCGB2A2, SERPING1, SERPINI1, SFTPB, SIRT3, SLC17A7, SLC1A3, SLC24A3,
SLC2A5, SLC7A5, SLPI, SMARCA1, SMPX, SNAP25, SPP1, SPRY1, SSX1, ST13, STC1, STC2, STK38L, STXBP6, SVIL, SYNM, TCF12, TCF4, TGFBI, TGM2, TKTL1, TLR4, TNFSF10, TNNC1, TNNC2,
TNNI2, TNNT1, TPSAB1, TPSB2, TRIP6, TSC22D1, TTN, TUBA4A, UCHL1, VAMP1, VSIG4, VSNL1, VTCN1, WASHC4, XCL1, ZIC1, ZNF395

Set: Bopindolol
